Silenced gene: NAA15
Species: Homo sapiens
Database: CM4AI KOLF21J CRISPRi Gene Perturbation Atlas, Harmonizome

Up-regulated genes (262):
ABCB1, ACADL, ACP3, ADAM12, ADAM28, ADH6, ADRB2, AGT, AMACR, AMBP, ANAPC2, ANGPTL5, ANK3, ANKRD33, ANXA10, ANXA2R, AOAH, AP3S1, APEX1, APOBEC3H, APOBEC4, APOH, AQP3, ARHGAP9, ARRB1,
ASH1L, B4GAT1, BBS9, BGN, BLOC1S1, BSX, BTK, C11orf16, C1orf105, C1orf21, C1orf232, C1QL3, CA7, CADM4, CCDC121, CCDC68, CCR9, CD226, CD27, CD6, CD69, CDK20, CFAP221, CFAP53, CFAP74,
CHRNB3, CHUK, CLEC20A, CLEC2L, CLIC5, CMPK2, CNEP1R1, CNTN3, CNTNAP5, COBL, COL17A1, COPZ1, COX6C, CPB2, CYB5D2, CYP2D6, CYP3A43, CYTH4, DBNDD1, DBX2, DCLK3, DDX21, DDX39B, DEPP1, DNAH12,
DNAI2, DNHD1, DPRX, DRC5, DUSP8, EIF2B3, ELAPOR1, F2R, FAIM2, FAM107A, FAM13C, FAM153A, FAM161B, FCER1G, FGF10, FGF18, FGF23, FGFR3, FKBPL, FOXJ1, FSHR, FYCO1, GADD45A, GALR3, GALT,
GCNT7, GCSAML, GDNF, GFY, GIP, GLI1, GLIS1, GLMN, GNRH1, GPD1L, GPHRA, GPR179, GRIN2D, H1-1, H2BC11, HCFC1, HCRT, HES2, HIVEP1, HLA-DMB, HMG20A, HS3ST6, HUS1B, IL12A, IL1A,
KCND3, KCNJ13, KCTD17, KIF2B, KLK10, KRT18, KY, LASP1, LCOR, LGALS4, LIMK1, LIMS2, LIPH, LOC112694756, LRP1, LRRC36, LSM7, LYSMD2, MAP2K5, MDM2, MEI1, MIA2, MRPL24, MSLN, MYLK2,
MYLK3, MYO16, MYOT, NAT16, NLRC3, NLRP3, NPIPA7, NPR2, NPR3, NXPE1, OCM, OR11A1, OR4D1, OR51I2, ORC4, OXTR, P2RX3, PCDHB6, PCDHGA12, PFN4, PITPNA, PLA2G1B, PLCD4, PMIS2, PODNL1,
POLR1C, POLR2B, POLR3G, PPP1R14C, PPP4R3B, PRODH, PRR19, PSCA, PSMD5, PTGR1, PXDC1, PXT1, RAB1A, RAB27A, RAE1, RBM20, RBPMS2, RGCC, RORC, RPS19, RPS27L, RPS6KA1, RTL5, RTP1, SAG,
SCRT1, SDSL, SEC61B, SEC63, SEMA7A, SEPTIN2, SERGEF, SHC2, SIPA1L2, SLC1A6, SLC35B2, SLC52A1, SLC7A4, SLCO1B1, SLFN14, SLX1A, SMIM1, SMIM13, SMIM3, SP100, SPDYE11, SRPK3, ST6GAL1, STAT3, STRN3,
STYK1, TAF13, TAS2R19, TATDN2, TCAP, TCN1, TECRL, TEKT5, TEX101, TINF2, TMC2, TMEM109, TMEM168, TMEM45B, TMEM65, TMPRSS11F, TMPRSS13, TNMD, TPD52L2, TREH, TRIM27, TSKS, TSPAN33, TTC24, TTC9B,
TTLL8, TUBA3D, UBL4A, UPK3BL2, VCX, VPS8, WDR5B, WNT9B, YEATS4, ZC3H11C, ZNF518A, ZNF547
